Gene set: Berbamine_A-427
Species: Homo sapiens
Database: Harmonizome dataset Tahoe Therapeutics Tahoe 100M Perturbation Atlas
Description: Berbamine perturbation in A-427 cell line (Tahoe Therapeutics)
Set type: drug perturbation
Association: gene-drug perturbation associations by differential expression of gene following drug perturbation
Measurement: gene expression by RNA-seq

Increased expression (100):
TMSB10 HNRNPA2B1 CCN2 ZBTB20 SERPINB2 RPL23 SRRM2 HSP90AB1 EIF1 HSPA8 EIF4A2 ERRFI1 HLA-A ATP11A EIF4G1 NPM1 CRIM1 AHNAK ASPH RPL11 TPM3 NACA EEF2 PGK1 RPL35A
AKAP12 H1-0 GASK1B TEAD1 NDUFV2 MED13L OGA YEATS2 PTMA RPS12 DCBLD2 EEF1A1 BRD2 RPS3 LOC112694756 TPT1 YWHAZ MMP12 RPL4 MTHFD2 PLEC CPOX RPS19 HNRNPA1 UBR4
SLC38A2 AXIN2 DYNC1H1 CAMTA1 ZNF217 RPL19 RPS21 RPL26 NEK7 PPP2R2A EXOC6B RPL12 P4HB UBC CELF2 PDIA6 NCKAP1 HIVEP2 EIF4H FAT1 PRRC2A CTNNA1 BCAS3 SQSTM1 EZR
SON KLHL24 HDLBP CLPTM1L RPS13 MAT2A PTBP1 PDCD6 RPS23 DIDO1 NCOR2 MYH9 FUS PUM2 ADAR FEZ2 NUMA1 GARS1 SMYD3 CNBP CAMKMT MYL6 PARD6B TRIO RPS16

Decreased expression (100):
NLGN1, SEMA3A, HSP90AA1, SMC4, PDE4D, VIM, ROBO2, HSP90B1, AREG, CENPF, TOP2A, VDAC1, YAP1, SEMA3C, TFPI, SMCHD1, PCDH7, KIF18B, LOC102724023, TMEM41B, MBNL1, RTN4, ZNF804A, TUBA1B, USP34,
PSMD14, HSPD1, MKI67, DIAPH3, KHDRBS1, LRRTM4, SCD, NDC80, JMJD1C, TAX1BP1, SMURF2, SNCA, CIP2A, ARL6IP1, FBXO11, ANXA1, KTN1, PRIM2, ANKRD28, BIRC3, ENO1, ERC1, CENPE, GPHN, TPX2,
GNAS, BCHE, NAV3, CALM1, CCDC88A, LDHA, NEGR1, CCT8, TPR, DTNA, NCEH1, ANKHD1, DLC1, CALM2, DCAF7, SGO2, CCSER1, PEG10, CCT6A, ARID2, DST, ATAD2, PCBP2, G2E3, RASAL2,
TUBB4B, BMPR2, IMMT, STIL, KIF11, ARIH1, TPM4, CSMD3, PITPNC1, RAP1GDS1, HMMR, CRISPLD1, EIF5B, EDARADD, PLEKHA5, SMC3, ASPM, PDE4B, ITGBL1, RBPJ, CUBN, FAM177A1, ARPC5, DLGAP5, LMAN1
